Gene list: Repurposes Suppress Nfκb Triple GSE155685 1
Species: Homo sapiens
Database: Enrichr library RNAseq Automatic GEO Signatures Human
Study: GSE155685
Set type: genes differentially expressed between conditions of a GEO RNA-seq study

Up-regulated or higher (250):
AC004057.1, AC243587.1, ACSS2, ACTG1, ACTR1A, ADAMTSL5, ADGRE1, ADI1, AHCY, ALKBH6, ALPP, ANXA6, AP1M2, AP2M1, APOL1, AQP3, ARL4C, ARPC4, ARRB1, ATP5MF, ATP6V1F, B3GNT3, BCL2L1, BMP1, BMP4,
C1orf116, C1orf216, C3, CABLES1, CALB2, CCN5, CD34, CDA, CDC42BPG, CDH3, CDKN1A, CEMIP, CFL1, CIAPIN1, CLEC4M, CLIC3, COA4, COX14, COX6B1, CPA4, CRISPLD2, CRYBG2, CSAG1, CST1, CST2,
CST4, CST5, CTSD, CXCL14, CYB561D1, CYTH4, DAPK2, DHCR24, DPP3, EBP, ECHS1, EFNA1, EHD1, ELF3, ELFN2, ENO1, EPB41L1, F11R, F13A1, FADD, FAXDC2, FDPS, FKBP1A, FKBP4, FTH1,
GABARAP, GAPDH, GBA1, GCNT3, GFUS, GINS4, GJB3, GM2A, GPC1, GREB1, GRHPR, GSN, GSS, GSTK1, HECW1, HMGN2P5, HMOX1, HSD17B10, HSPB1, HSPB8, IFI6, IGFBP4, IGFBP6, IL32, IMP3,
INAVA, INHBB, IRX3, ISG15, ITPA, ITPK1, JPT1, JUP, KCNK15, KCTD11, KIAA0513, KRT13, KRT15, KRT18, KRT19, KRT7, KRT8, KRT80, LAMC2, LDOC1, LFNG, LOXL4, LPCAT3, LTB, MAGEA3,
MALL, MARCKSL1, MGAT3, MICOS10-NBL1, MISP, MRTO4, MYEOV, MYL6, MYO18A, NDUFB8, NEDD8, NHERF1, NLRP2, NME1, NME1-NME2, OASL, OLFML3, ORMDL2, OST4, OTUB2, PADI4, PDGFB, PDLIM1, PET100, PHETA1,
PKM, PKP3, PLEKHS1, PMVK, POLR2G, POLR2L, PORCN, PRDX6, PRELID1, PRSS23, PSMB3, PSMB5, PSMB7, PSMC3, PSME1, RAB11FIP4, RAB17, RAB37, RAC2, RASGRF1, RASGRP1, RER1, RHOC, RHOD, RHOF,
RNF181, RNF223, RNPEP, RP11-295K3.1, RP11-515E23.1, RPL10, RPL12, RPL23AP42, RPL37A, RPL38, RPL7A, RPLP0, RPS11, RPS28P7, RPS6KA2, S100A10, S100A11, S100A13, S100A6, SAA1, SDC4, SEC14L2, SELENOW, SEMA3B, SERINC2,
SERPINA1, SERPINA9, SERPINB6, SHB, SIN3B, SLC25A1, SLC25A42, SLC35F6, SLC6A9, SLCO3A1, SMOX, SMPD2, SNRNP25, SPINT1, SPINT2, SPR, SSR4, SYBU, TAGLN2, TALDO1, TANGO2, TCTA, TFAP2C, TGM2, TIMM8B,
TINAGL1, TMEM102, TMOD1, TMPRSS3, TMSB10, TNFAIP2, TNIP1, TNS4, TP53I3, TRNP1, TRUB2, TSPAN15, TSPAN17, TTC7A, TUBA1A, UBA52, UBL5, UBL7, UROS, VAMP8, VASN, WNT7B, ZBTB7B, ZDHHC9, ZNF488

Down-regulated or lower (250):
PNPT1, TENM2, LIMCH1, SLC7A11, TPR, CDC42BPA, ALCAM, FLI1, PPP4R3A, TBL1X, ZNF83, HSPA5, GPBP1, CDYL2, HK2, UBXN7, CRK, PLOD2, CCDC82, PHACTR2, SRFBP1, MYEF2, PRKCI, GNL3, IL11,
ERBIN, AKT3, XPOT, DNM1L, RSF1, U2SURP, CENPU, SUCO, TMEM154, HIVEP2, EGR1, BACH1, VPS37A, IL7R, G0S2, DLGAP5, PEAK1, TGFBR1, NEDD4, YME1L1, COL8A1, GGNBP2, DDI2, FAM3C, CUL4B,
PDE8A, HECTD1, HSPH1, PRP4K, ZFYVE9, ZNF841, HSP90B1, LPGAT1, STT3B, SENP6, SOS2, CWC27, CLMN, UACA, DNAJC10, CUL2, PAPOLA, CERT1, KIF23, MASTL, CCNA2, USP47, DDX10, TUT4, FXR1,
NCKAP1, ITGB1, SERPINE1, CDC50A, TOP2A, NRIP1, HNRNPH2, ZNF451, CPD, SNAPC1, DSE, ZNF146, LAMP3, EIF5B, IL24, EIF3A, UGCG, TXLNG, ARHGAP29, CALD1, DDHD1, TTC3, VPS54, MAP1B, PTPN12,
MIA3, PCNX1, CFDP1, FANCI, NIN, ARHGAP11A, PUM3, ATM, FSTL1, CKAP2, SIRT1, SMG1, RAP1GAP2, ATP13A3, IL1B, RND3, SAT1, ENAH, CPAP, LMO7, PRPF40A, BMAL2, ZNF165, PDS5A, KIF5B,
DNAJC13, MTCL1, IL1A, IFI16, NFAT5, LARS1, UBA6, MPDZ, CXCL2, ASH1L, WAPL, NAE1, BIRC2, AC013461.1, CAB39, AHCTF1, RLIM, TNFAIP3, BNIP2, AIDA, DIAPH3, ELK3, SAMD4A, ERLEC1, ZFC3H1,
FMNL2, TMF1, ZC3H11A, DLG1, UBR2, KTN1, NAMPT, NAA25, OTUD3, RECQL, TASOR, HEG1, HSPA6, DEK, DMTF1, EPAS1, NAA15, SMC2, SMARCA1, NUCB2, NADK2, ZNF331, ANKRD33B, ANKRD28, SEPTIN11,
TXNIP, SMC4, PSD3, PPP6R3, SMC3, PCM1, PTPN11, HERC2P2, ITPRID2, ATAD2, NCAPG2, BLOC1S6, ZNF106, ADAM9, MTREX, MBNL1, MMP1, NIBAN1, NUP153, ALPK2, USO1, ADAMTS6, RAB3GAP2, HSPA1A, RBBP6,
KPNB1, ZNF761, ABCE1, MARCHF7, SETD7, MED1, LUC7L3, WDHD1, EXOC5, MAPK6, KMT2E, CD55, NAA50, TM9SF3, EVI5, CXCL1, MTERF3, ZNF121, GNL2, XPO1, AKAP12, ATP2B1, MAP4K5, GRAMD1B, AP000769.1,
NCAPG, BPTF, OFD1, ANTXR2, SPDL1, SERTAD2, ATF3, DDX60L, PHF3, CCPG1, MMP3, YES1, HBS1L, RAD50, UAP1, ZEB1, NF1, RNF6, WWC2, TGFB2, C6orf62, NOL8, DCP2, IFRD1, DDX46
